Genes Up-Regulated In Expression In Ctip2 Null Vs WT Mouse Striatum GSE9330
Homo sapiens, Enrichr library HDSigDB Human 2021

Study: GSE9330
Set type: gene signatures collected for Huntington's disease research
Resource: https://www.hdinhd.org/

Genes (1170):
PREPL, PATJ, MALAT1, PNMA8A, CXXC4, TULP4, CCNG1, TPM4, FGF14, TXNIP, RAB4B, MANBA, TSPAN13, SLC35A3, CLCN3, MARCHF6, ETV1, CTSV, ZNF521, HMGCS1, ERMARD, INSYN2B, DHRS1, ABCA1, DPYSL5,
TTC3, PCDHA1, KDM2B, LYPLA1, TMEFF1, UNC5D, PURG, ZCCHC12, LAMP2, SLITRK4, TUB, FRMD6, LUC7L3, TACR3, SNX16, PDCL, PLAT, HECW1, NRCAM, CELF2, PAFAH1B1, CELF4, ACSL3, PKIA, RAB7A,
WDFY3, PLPP3, MARCHF1, CDH4, CELF5, FBXW8, ZNF326, POLR2A, RAB18, P4HTM, DYNC1I1, SERF1A, CYP4X1, PDE4B, HNRNPCL1, KLF6, RAP1B, SCGN, SPATA13, SSBP2, BCL11A, ZNF878, IGFBP5, ZDBF2, CXXC5,
ZMYND11, DECR2, ASB4, LMO1, SEMA3C, FAM32A, ARL6IP1, RAB6A, DACT1, CEMIP2, NIPSNAP3B, COL4A4, SLITRK1, VBP1, CD164, ACSL4, NEXMIF, G2E3, HSP90AB1, PTPRE, TTC14, ZFAND3, PGRMC1, LUC7L2, LYZ,
HSP90AB3P, EHD3, KATNAL1, IGF1R, CBLL1, NNAT, BMPER, ZBTB46, PRDM2, SOX11, RDH10, PLEKHH1, AS3MT, VWA5A, CAMKMT, KLF12, MECP2, ALCAM, POU3F4, RABGAP1L, ZFHX4, PAK3, DNER, PTPRO, PUM1,
USP14, BICRAL, FNDC9, GAS1, SAMD12, SH2D5, KCND3, ZC2HC1A, PEA15, COX7C, THUMPD3-AS1, MINAR2, ACOT2, MAFB, ZNF704, RALYL, WDFY1, UBA6, EPHB2, GRIN3A, PCLO, GLB1, OPCML, HNRNPA2B1, ZMYM4,
NRG3, TNRC6A, NUDT21, EPM2AIP1, NLGN2, DCP2, DDX6, SATB1, DNM3, SAP30, NEFL, LRFN2, PCDH17, MAP2, RASAL2, CACNG4, HDAC11, LYPD6, CEP170, CFAP20DC, SOX4, HNRNPC, CSDC2, HSPA1A, ACACA,
TSPAN5, ELAVL1, CHD6, DOCK5, GLUL, GABRB2, HOOK1, CYB5B, ZNF804A, PBX1, NRXN3, SCARB2, ZFAND5, CRACD, NXT2, TSPOAP1, TBCCD1, MDGA2, ANKRD29, NAPB, FHL2, DLC1, ZNF24, GNPDA1, NLN,
UBA5, FABP3, OXR1, IQCJ-SCHIP1, CEP41, CACNA2D2, KHDRBS2, TEAD1, PNISR, SH3PXD2B, TUG1, HMGB3, SNX8, ARMCX4, MEG3, PCDHA7, UBASH3B, THOC7, TMEM121, SRRM2, KIAA1958, RAB6D, NT5DC2, ABHD14A, DBN1,
FGF12, GRN, B2M, DNAJB14, PANK1, DST, RPRM, FBXO3, PRKRA, TIAL1, SPINDOC, CRIM1, RMDN1, SSBP3, FAM199X, NABP1, ZFAND6, ANKRD44, AKAP12, B3GNT5, ZNF445, PNOC, FRMD4B, MRPS25, MAP7D2,
CCDC47, CPEB2, KDM1B, KHDRBS3, ITGB8, CEP120, RB1, SEPTIN11, CNRIP1, PCDHA9, SULF2, PRKAR2A, SLC32A1, CTPS2, PEG3, CCDC85A, CHGB, CCDC6, DNM2, RERE, ATP2A2, CDH8, ITGA6, NEFM, SRP9,
PPM1H, ELOVL6, VPS29, MATR3, PIK3R1, RAB22A, CNN3, PPP1CB, SSH1, DDX17, BIRC8, ANK2, KCNQ2, SPRED2, SLC8A1, SERPINI1, L2HGDH, PPP2R3A, KCNC2, TLK2, APPL2, TMEM242, INPP1, MYCBP2, ZCCHC3,
RHOB, DNAJB6, TNFRSF21, GNAI1, KIAA0408, HNRNPD, TMEM130, RETREG1, SLC39A10, PRKAR2B, DISP2, TMED7, PPP2R2C, LRCH3, TSPAN6, GPRIN1, OARD1, SH3RF3, CTBP2, DCTD, TEX2, LRRFIP2, BNIP3, RNF152, CBFB,
INA, HTR7, DONSON, NOVA1, SNAPIN, DUBR, TSPAN31, CDH22, KIF21A, ARPIN, SPEF1, ARHGEF7, FMNL2, ANK3, EPHA7, KTN1, ELAVL2, GABRA3, AMN1, IAPP, NRP1, TMEM230, TSGA10, TCF4, DPP10,
PCDHB16, MSANTD3-TMEFF1, WDR26, LNX1, GNAQ, YWHAQ, MARCHF8, CALB2, CISD2, PHLDA1, KNDC1, CCDC88A, RSU1, GMPS, EEF2K, NSD2, SOX12, TGFBR1, MTCP1, ZNF292, CADM1, PRMT2, OLFM3, PCDHA13, PALM2AKAP2,
CDS2, VSTM2B, PDE5A, TSC22D2, VEGFC, CRYZL1, SNHG11, FBXO22, ELAVL4, TSHZ1, TNPO1, ZNF322, PLXNA3, ABTB2, FAT4, DMXL2, IVNS1ABP, RIMS1, ZNF25, NKAIN4, DDC, BACH2, TMX4, SUB1, NALCN,
RAB6C, TRIM9, RUFY3, PRKAA2, DTX4, IGSF21, TRIM41, GSK3B, TMEM45A, NEDD4L, NCAM1, YWHAH, AMOTL2, DNAJC15, SIX3, GFRA2, NELFB, LY86, ATF2, TAOK1, IGDCC4, RIMBP2, SMARCC2, PDPK2P, PARVA,
CAPZA1, ZCCHC7, ACAD9, RIF1, STRBP, PCDHA5, PNPLA8, RAB36, PCDHA6, CNTLN, PRNP, CHIC2, TRIM3, ILDR2, PPM1B, GRIK3, CXADR, CDC37L1, FEM1B, STMN2, LRRN3, ZNF207, SRSF10, HSP90B1, UBE2V2,
CDKN1B, CACFD1, CDH10, BICD2, AGO4, PDE4DIP, RBP1, HNRNPCL4, AHI1, TMED7-TICAM2, MAST1, GABRG3, BNIP3L, SPRED1, VXN, RIT2, UGCG, MSI2, YY1, DUSP3, FAM13B, MARCHF7, HNRNPH1, HNRNPR, G3BP2,
AFF2, CPSF6, MED13, PAIP1, SHISA4, TH, TMEM167A, GSPT2, CHL1, ZYG11B, INTS6, ARHGAP21, PDS5B, CDC50A, TTLL11, CBLL2, TIPARP, TMEM74, ASXL3, ZYX, MEST, BAG2, TCAF1, PRR13, CADPS,
CBLN4, RSRP1, YLPM1, ZMYM6, BAZ1B, HDGFL3, PUS1, NSD3, DSCAM, HSPH1, NFASC, HAP1, HECTD1, MAP3K5, SLC38A1, TMEM179, RGS12, PDXK, DZIP1, PCDHA11, RAB10, BORCS7, PSMB10, TRAF3, DNAJC6,
B3GAT1, SSPN, HNRNPA3, RAD21, EFNB3, UROD, SYN1, CAMTA1, FAM193A, RAP1BL, DZIP3, CTXN2, CMIP, THSD7B, TMCC3, QKI, KCNC4, TENM1, PTEN, PPP2R5C, HNRNPCL2, PDIK1L, RAB31, ASTN1, NMNAT2,
NEK3, RSRC2, ZNF827, SPINT2, ST7, VPS13A, NRSN2, PRR36, PIK3CA, SLC25A36, GRK3, DCAF12, RIDA, PGM2L1, PPM1L, CALD1, CDKN2D, SIN3B, SHISA9, KCNIP1, OPHN1, HSDL2, ST8SIA2, NRBP2, LIG1,
TSC22D1, MAP1B, GTF2IRD2B, YTHDF3, TMEFF2, CDH2, KCTD15, IDS, HEXB, SYN3, AK5, ADAM10, VCAN, SEC61A2, EFR3B, KLHDC2, ETNK1, SPON1, CMAS, PDP1, KLHL32, RBM25, COL11A1, CTR9, MPPED2,
UPF3B, SPTSSA, SYNCRIP, APBA1, RNF38, STEEP1, GART, SAT1, RC3H2, RABGAP1, HNRNPUL2, GDAP1L1, POLR3B, CLMP, ATP6V1A, DUSP4, CD44, TAFA2, RHOU, KIF26B, CAMK1, LASP1, HDAC1, SAFB2, FAM156A,
TMEM178A, ETS1, REEP1, LPGAT1, PLXNC1, SYT1, LRRC75B, TNFAIP8, RNF2, OPA1, TRRAP, ZBTB10, SMARCA1, PLCB4, GRM4, CRKL, ADAR, CX3CR1, MTSS1, GYG1, SMAP1, RESF1, MZT1, DAB1, GRIP1,
PKNOX1, TM9SF3, LPP, SCG2, MAP3K1, STK3, DPYSL3, GPHN, FAM156B, WSB1, NHSL2, ZCCHC18, EIF1AX, VSTM2A, DNMT1, FAM168A, NUP155, SOX6, CLASP1, NOVA2, DIPK2A, RBFOX1, ARHGEF12, CUX2, FAM117B,
SUPT16H, NPEPPS, NAP1L3, ELF2, ARID1B, PACRG, VWC2L, CITED2, ALDH18A1, BICD1, ZNF503, EHBP1, PHYH, GRM1, LHX6, ORMDL1, HIBCH, WDR6, MLF1, ZNF697, GNAI2, PTP4A2, GSTM3, PHYHIPL, BAZ2B,
SRRM3, UBQLN2, GABRA1, TRIM24, APPL1, PHIP, EPHA5, SEPTIN9, CADPS2, NAV1, SPIRE1, SGCE, GNB1, GPRASP2, DPH3, SHD, KIF13A, MAF, SGMS1, JAK2, PCDH15, MIR100HG, FIGN, CALM1, ARMCX5-GPRASP2,
POLB, VAT1L, C1QA, SCN3B, MN1, SYT13, IGFBP4, CTSL, RAPGEF3, KIAA1671, NT5DC3, STX6, RGS8, CNTN2, WDR7, PTCHD4, PCDHA3, RCN2, DLX1, NKAIN2, CCDC50, AMMECR1L, DLX2, COX8A, SMC4,
RPP25, PBX3, DCX, REV3L, VEZT, BRWD1, SLC16A4, MCM7, SCAPER, HPCAL1, GUSB, ALG2, CAP1, NTS, SAMD4A, SLC1A2, SLC12A5, PLCXD3, SMUG1, CPNE5, AHCYL1, PCDHA8, DDAH1, LIN7C, DLK2,
PDZRN4, CBX1, SMIM30, LARP1, ARMC8, GPRASP1, LANCL3, IL6ST, PIP4K2A, ATP11B, LRRN1, RBM26, MXI1, CBFA2T3, YPEL1, NELL1, CHST11, CETN2, PDPK1, PRRC1, NAP1L5, PRAG1, CCDC177, RCBTB2, MLLT3,
GABRA2, EZR, LGR4, RABL2A, RFXAP, RABL2B, LZTFL1, SLC18A2, SETX, CCND1, ROBO1, DYNLT1, PNMA8B, AK3, DCAF7, CAT, APBB2, SEZ6L, ZBTB20, OGT, MAGEL2, KCNA5, MAPK6, SHISAL1, SCD,
ANGPT1, OXNAD1, AKAP7, GABRG2, DHDH, TMEM65, SMARCA2, LMAN1, RPS6KA6, SCHIP1, PIK3R3, ATN1, XKR4, CHN2, TOP2B, CHD8, PABPN1, CILK1, SULF1, SLC6A1, MARK1, CCDC91, KANSL1, CUEDC1, DLG5,
TOX, ME1, ATAD1, SMAD1, TENM2, NXPH1, NDRG1, RUSF1, PCDHA2, ETNK2, ANKRD11, IRS1, TTC33, SS18, GLRX, ATG2B, BCL7C, MAPK8, SNAP91, SESN3, FBXO17, RCAN2, CASD1, PSMD1, ZMIZ1,
ZNF608, CACNG2, RIMKLB, KIF5C, NTSR1, STOX2, NSF, UBE2D2, RBPJ, SORBS1, SFPQ, RGS3, IFT81, OMA1, PRP4K, TUBA1B, CBX5, OLFM1, XIAP, CHMP2B, ZNRF1, UBE2B, TCEAL1, SERTM1, SMAD2,
EPS15, HIPK2, SENP6, SP1, NKAP, RAB6B, SPOCK2, LUC7L, HS2ST1, SLC4A10, RAB2B, SAMD10, ZNF451, LAMTOR5, CROT, GPATCH8, UBE2H, USP29, ST6GAL1, SORCS3, BCL2L11, DLK1, ABI2, MACF1, MTCL3,
VAMP4, RSPH9, PGAP1, IRF2BPL, LONRF2, BNIP5, HNRNPU, RAP2C, PROKR2, CASP3, WASHC4, RWDD4, TUBA1A, CHD5, PPP1R26, SRPK1, PTPRS, ZMAT4, RGMB, CYP51A1, MAPK1IP1L, PROM1, ZBTB44, GAD1, TNR,
EPHA3, HABP4, TUBB4A, SLC12A7, HECA, COXFA4, LANCL2, MAP4, VPS13D, GLRA2, CHST1, TMEM35B, CNTFR, ZNF318, SCN3A, KLF11, HSP90AA1, STMN4, SLC35F1, CGGBP1, ZSWIM6, PHTF2, CDKN1A, PLXNA1, RNASEL,
GNAO1, SOCS5, TMEM108, MAP6, RCN1, EIF4G3, ULK2, TLCD4, HSPA1B, MICALL1, TNRC6B, PKNOX2, CNOT6, KIF21B, PLAGL1, GRIA1, PLS3, ST6GAL2, ID4, GTF2IRD2, EFNB2, DLX6-AS1, USP33, SEPTIN3, FUBP1,
COPRS, NIPSNAP3A, PCDHA4, SRXN1, SHROOM2, NEGR1, KLHDC10, GPM6A, SYNJ1, GKAP1, MACROH2A2, GAD2, CDV3, ATRX, SELENBP1, TMEM107, MAPT, ADCY2, TXNRD1, FLRT1, ZFHX3, SOCS3, ADARB2, FOXP4, SLC5A3,
LONRF3, OGFOD3, DCK, RESP18, FMR1, ELAVL3, NTM, SYT9, CD83, ST7L, FOXP2, PSPC1, TGM2, LDOC1, ARF4, MID1IP1, CMC4, DPH3P1, EPB41L3, TMOD2, STAMBPL1, ERGIC2, SLC25A27, MFSD6, PLA2G6,
CLSTN2, XPR1, EPB41L5, RNF11, PCDHAC1, PPM1E, MGAT5, SOX2, SLC36A4, EBF1, SCN2A, SPSB4, TRIO, MAGI1, SERINC1, N4BP2, PRKG1, ZNF606, MTPAP, PLD6, HMGCLL1, ARL4A, RO60, ACOT1, ITIH3,
SLBP, CD1D, SFRP1, FHOD3, MTPN, MEIS2, TUT4, MYT1L, LRRTM3, WDFY2, PCM1, POU2F1, EPB41, PSD, KCNIP3, REEP3, UBAP2L, KIAA0930, PIAS3, ZUP1, TARDBP, PCDHAC2, SINHCAF, CNTNAP2, CDK14,
NFIB, TXNL1, GFRA1, RBM39, HIVEP1, EVI5, PCDH9, PPP1R12A, ABCG4, PTDSS2, RNF115, ZCCHC14, GNG2, PANK4, MARCKSL1, NSMCE4A, ZNF711, PLIN2, ITSN1, EIF1AY, DCC, TSHZ2, CSRNP3, GPR153, SERF1B,
GRM3, PCDHGC4, ENDOD1, AMZ1, SLC9A7, PRRG3, PTPRG, SHB, KITLG, GDAP1, HSP90B2P, HK1, DCLK1, RBMS1, EBI3, IFT38, COPA, ZNF768, DENND1B, CACNA1B, RUNX1T1, KIT, ZNF618, GFPT1, ZDHHC20,
SGIP1, CPNE8, TSN, ELP2, GIGYF2, PCDHA10, HSP90AA4P, SEZ6, DANCR, TMTC4, SERBP1, FAM169A, PCDH8, HIP1, BNC2, HECTD2, RACGAP1, CSTF2, CUL3, YPEL2
